Set: Methyldopa
Species: Homo sapiens
Database: Enrichr library LINCS L1000 Chem Pert Consensus Sigs
Set type: genes differentially expressed after treatment with a drug or compound
Resource: https://maayanlab.cloud/sigcom-lincs/#/Download

Up-regulated or higher (244):
ABCC5, ACKR3, ADA2, ADGRE1, ADGRE5, ADGRG6, ADM, AKR1C1, AKR1C2, AKR1C3, ALG8, ANKRD28, ANXA1, AOC1, ARAP3, ARMCX1, ARMCX2, ASB13, ASRGL1, ATG3, ATP1A2, ATP2B1, ATP5F1E, ATP6V1A, ATP6V1B2,
ATP8B1, B3GNT2, BGN, BOP1, BST2, C1D, C2CD5, CA2, CACNA1A, CADM1, CALB1, CAPRIN2, CASP1, CAVIN3, CBX3, CD200, CD36, CD44, CD93, CDC20, CEP170, CGA, CHN2, CILP, CKS2,
CLEC11A, CNR1, COL2A1, COL3A1, COL8A2, COL9A3, COMMD8, COQ8A, COTL1, CP, CPE, CPQ, CPT1A, CPVL, CRABP1, CREB1, CRIP1, CTSC, CTSD, CXCL10, CXCL12, CXCL9, CYBA, CYCS, DACH1,
DCPS, DDHD2, DHRS2, DNMT3B, DUSP11, DUSP6, DYRK3, EBAG9, EFHD1, ESR1, EVI2A, FAM216A, FBXL5, FHL1, FLT3, FOLR1, FOSB, GALNT6, GBP2, GCH1, GGPS1, GOLGA8H, GOLT1B, GPER1, GPX3,
GSTM3, HACD2, HEY1, HIPK3, HNRNPA2B1, HOXB2, HSD17B11, HSPA14, HTATIP2, HTRA1, ID4, IER5, IFI27, IFRD2, IL6R, IMPA2, IRF8, ISYNA1, KCTD12, KLF10, KLF4, KRT18, LAMP5, LAP3, LAT2,
LEFTY1, LEPR, LMO2, LSM5, LXN, LY86, LYPLA1, LYZ, MCTP1, MFAP5, MGLL, MOK, MPPED2, MRPL15, MSN, MT1E, MT1F, MT1G, MT1H, MT1HL1, MYT1L, NLGN4X, NPTX2, NRCAM, OGT,
PBX3, PCLAF, PCSK1, PDGFD, PEG10, PELI1, PLAC8, PLCB1, PLCXD1, PLEK, PLEKHF2, PLIN2, PLK1, PLSCR1, PLXNC1, PPFIA1, PPP1CA, PPP1R13B, PPP2R3C, PPT1, PRKX, PROM1, PRR5, PTPRN2, PTTG1,
PVALB, RAD21, RAP1GAP2, RBM34, REEP1, RIPOR2, RNASET2, RTN2, S100A10, SCAND1, SCG3, SCG5, SCGB2A1, SDCBP, SELENOP, SELL, SGCE, SGK1, SH3GL2, SLC20A1, SLC2A10, SLC43A3, SLITRK5, SNRPG, SNX10,
SOCS2, SORL1, SPARC, SPINK2, SPON1, SRI, SRM, ST6GAL1, STK10, STUB1, SUMO3, TAC1, TF, TFDP1, TFF3, THBS2, THY1, TLR4, TMEM131, TMEM176A, TMEM176B, TMEM70, TNFRSF11B, TNNT1, TNS3,
TOB1, TPBG, TRAPPC3, TRPS1, TTC28, TTC39A, TUBB2B, TXNDC9, UBR5, UCP2, UGT2B17, VAV3, VNN1, VNN2, ZBTB10, ZIC1, ZNF706, ZNF721, ZNF83

Down-regulated or lower (246):
PPARG, GPC4, PLCB3, ZNF750, KRT6A, NRN1, ADAMTS1, WSB2, STAP2, SORBS2, PEBP1, CYP24A1, SYT1, ELANE, CEACAM8, CRISP3, ZDHHC11, SULT2B1, LMOD1, RELB, CRCT1, TMSB15A, PLA2G7, ALDH1A3, POLR1D,
DCLK1, DDR1, GSPT2, SCD, TRIM16, PMP22, GRB7, DKK1, JAG1, MET, DES, HPGD, HLA-DQA1, CLEC5A, SLC7A11, BIN1, SCGB1A1, KRT5, TBX3, DDAH1, SERPINB2, CYP4B1, PBXIP1, HERC6, CXCL8,
HDGFL3, VEGFA, TGFB1I1, CORO2A, GADD45G, TJP2, SPINK5, NRP1, NXN, ZBTB16, KRT13, ITK, SLPI, MAPKAPK2, ACTG2, GANAB, SERPINB3, PLAT, TTC3, LY6D, HPSE, TFAP2C, GABRP, HOMER2, CXCL2,
CCR7, CD3E, CAPN3, RAMP1, TFPI2, SPRR3, HLA-DRB1, IL7R, S100A12, STK39, WNT5A, MMP7, S100A9, KIF5B, NKX3-1, S100A8, CNN1, MYLK, RIPK4, RHCG, ATP2B4, S100A2, AGR2, PI3, KRT16,
TNFSF10, CD2, PRKCQ, KRT15, ERBB3, FAM171A1, MID1, POU4F1, CIAO3, SLA, KRT24, CXCL5, MALL, LRRC1, ZNF365, ELOVL5, DEFA4, ARID5B, PRSS8, SPRR2B, GPRC5A, RGL1, NFATC3, ACOT9, GZMB,
THOC2, CRNN, SMARCA1, BBOX1, KRT17, TACSTD2, RASGRP1, CAMP, RPS4Y1, IVL, HLA-DRA, LCN2, MS4A3, NKG7, COL4A5, CDK19, SSX1, PON3, CYP1B1, ENPP2, CLDN1, BPHL, TMC5, DIPK1A, PDZK1IP1,
KCNK3, RAB14, OLFM4, FUCA1, SETD5, MICAL2, SSR4, INPP4B, TPSB2, NPR3, KLK3, CD74, PRTN3, PTGES, TM4SF1, BCL7A, AMDHD2, TMPRSS2, PPL, NVL, SLC1A1, AKAP12, ENC1, DNAJA3, GPD1L,
TP63, ABCC4, COL7A1, SPRR1A, MYH11, ANXA3, CEACAM6, GZMH, HES1, CXCL1, ADO, TNIK, TNFRSF12A, SPP1, MAMLD1, ASNS, GDF15, LTF, NOTCH3, TPSAB1, HMGCS1, NTRK2, ZHX2, PALLD, BIRC3,
SPOCK1, AQP3, CSGALNACT1, STEAP1, CSTA, GJA1, LEPROTL1, LMO4, CST7, NMT2, FERMT2, CD52, CYP1A1, SCEL, CXCL3, E2F2, CCNB1IP1, MSMB, FABP4, HS3ST1, GPR161, ASS1, RAB33A, RNH1, SLC6A14,
SCD5, GLG1, CST6, CHI3L2, CRYM, MUC4, S100A7, SPRR1B, CXADR, DEGS1, EZR, MMP10, BPI, CASP10, ADH1B, SERPINB4, MYO6, FOXO1, KLK2, CLDN4, CNN3
